Organism: Homo sapiens
Source: Enrichr library Disease Perturbations from GEO
Set type: genes differentially expressed in disease samples or models against controls
Resource: http://www.ncbi.nlm.nih.gov/geo/

Up-regulated or higher (503):
A2M, AARS1, ABCF1, ACADM, ACSL3, ACTB, ACTC1, ACTG1, ACTR3, ADAR, AIMP2, AK1, AKTIP, ALDH9A1, AMPD1, ANK1, ANKRD10, ANKRD2, ANXA5, ANXA6, ANXA7, APOD, ARF1, ARFGAP2, ARMCX1,
ARMCX3, ARPC2, ASAH1, ASPN, ATF4, ATG9A, ATP1A2, ATP1B1, ATP2A1, ATP5F1B, ATP5MF, ATP6V0B, ATP6V0D1, ATXN10, B2M, B4GALT5, BAG3, BAG6, BANF1, BIRC2, BLCAP, BTN3A2, C1R, C1S, C6orf62,
CAB39, CACNA1S, CACNG1, CALCB, CALCOCO2, CALM1, CALM2, CAND2, CANX, CAP2, CAPN3, CAPNS1, CASQ1, CASQ2, CAST, CAV1, CCT3, CCT4, CCT5, CD164, CD36, CD59, CD63, CD74, CD81,
CDIPT, CDKN1B, CFL1, CHRNA1, CIRBP, CNBP, COL15A1, COL1A2, COL3A1, COL4A1, COL4A2, COL5A2, COL6A3, COPS4, COQ8A, COQ9, COX8A, CRYAB, CSDE1, CSRP3, CST3, CUEDC2, CUTC, CXCL10, CXCL11,
CYB5R1, CYCS, DARS1, DAZAP2, DDAH1, DDB1, DDN, DDX1, DDX21, DDX39B, DDX5, DDX60, DENND5A, DEPTOR, DES, DGKD, DLK1, DNAJA1, DNTTIP2, DUSP26, DYNC1H1, DYNLT1, DYSF, EEF1A1, EEF1A1P9,
EEF1A2, EHBP1L1, EIF2AK2, EIF3D, EIF3E, EIF4A1, EIF4A2, EIF4G1, EIF4G2, EIF4H, EMC7, ENAH, ERH, FLNC, FN1, FSTL1, FTL, FXR1, FYCO1, G0S2, GABARAP, GABARAPL2, GARS1, GBP1, GHITM,
GLG1, GLRX, GPI, GPX3, GSTM2, GTF2IP1, GYS1, H1-0, H2AC19, H2BC21, H3-3B, HERC5, HERC6, HK1, HLA-A, HLA-B, HLA-C, HLA-DRB1, HLA-DRB5, HLA-E, HLA-F, HLA-G, HLA-J, HMGB1, HMGN1,
HMGN2, HMGN3, HNRNPA1P10, HNRNPA2B1, HNRNPC, HNRNPK, HOMER2, HRC, HSP90AA1, HSP90AB1, HSPA1A, HSPA2, HSPA5, HSPA8, HSPA9, HSPB3, HSPB7, HSPB8, HSPD1, IARS1, IER2, IFI16, IFI27, IFI35, IFI44,
IFI44L, IFI6, IFIT1, IFIT2, IFIT3, IFITM1, IFITM2, IFITM3, IGF2R, IGFBP7, IRF7, IRF9, ISCU, ISG15, ITGA7, ITIH4, JAK1, KIAA0232, KLF10, KPNA3, KTN1, LAMC1, LAP3, LAPTM4A, LDHA,
LDHB, LGALS1, LGALS3BP, LIMS1, LOC399491, LUM, LY6E, MAP1LC3B, MAP2K3, MAP4, MAP7D1, MAT2B, MATR3, MEF2C, MEST, MFN2, MGLL, MGP, MIF, MKNK2, MLH1, MLLT11, MMADHC, MORF4L1, MORF4L2,
MPC2, MPRIP, MRPL15, MSN, MSRB1, MT1E, MT2A, MTCH1, MTUS1, MX1, MX2, MXRA5, MYBPC2, MYBPH, MYD88, MYF6, MYH1, MYH3, MYH8, MYL11, MYL12B, MYL6, MYO18A, MYOZ1, MYOZ2,
MYOZ3, NAA50, NACA, NARS1, NBPF10, NBPF15, NCK2, NCKAP1, NDUFA10, NDUFA13, NDUFA9, NDUFC2, NDUFS2, NDUFS3, NDUFS5, NES, NFE2L1, NMI, NMRK2, NOMO2, NPIPA1, NPIPB5, NPTN, NRAP, NUCLEOLIN,
OAS1, OAS2, OAS3, OAZ1, OAZ2, ODC1, OPTN, P4HB, PABPC1, PADI2, PALLD, PAM, PARK7, PARP12, PCBP1, PCNT, PDHX, PDLIM1, PDLIM3, PEA15, PEBP1, PENK, PFDN2, PFKM, PFN1,
PFN2, PGAM1, PKIA, PKM, PLA2G4C, PLSCR1, POLDIP2, POMP, PPIA, PPP1R3C, PPP2R3A, PRDX1, PREPL, PRKAR1A, PRMT1, PSAP, PSMA3, PSMA4, PSMA5, PSMA6, PSMA7, PSMB3, PSMB5, PSMB8, PSMB9,
PSMC1, PSMC5, PSMD1, PSMD2, PSMD4, PSMD6, PSMD7, PSME1, PSME2, PTGES3, PTMA, PTP4A2, PUF60, RAC1, RAD23A, RAN, RBBP7, RBM39, RHOA, RLIM, RND3, RNF115, RNF13, RNF187, RNF34,
RNH1, RNPS1, RPL19, RPL28, RPL3, RPL35, RPL36A, RPL8, RPLP0, RPN2, RPS19, RPS27A, RPS27L, RPS28, RPS3, RPS6, RPS8, RSAD2, RTN2, RTN4, RTRAF, RYR1, S100A6, SAR1B, SARS1,
SCHIP1, SCN4A, SDCBP, SDHAP1, SEC31A, SELENOW, SEPTIN2, SERINC1, SERPINF1, SERPING1, SET, SF3B1, SGK1, SH3BGR, SH3GLB1, SLC38A1, SLC38A2, SLIRP, SOD1, SPAG7, SPARC, SPARCL1, SPATS2L, SPCS1, SRP14,
SRPK3, STARD7, STAT1, STAT3, STAU1, STBD1, STRAP, SUCLG1, SUMO2, SYNE2, SYNGR2, SYNM, SYNPO2L, TAF7, TAP1, TCAP, TCEA1, TIMM8B, TIMP1, TMBIM6, TMED10, TMEM258, TMOD1, TMSB10, TMSB4X,
TNFRSF12A, TNFSF10, TNNI2, TNNT3, TOB1, TPD52L1, TPI1, TPM1, TPM2, TPM3, TRIB3, TRIM22, TRMT5, TSC22D1, TSPAN3, TUBA1B, TUBA1C, TUBA4A, TUBB, TUBB4B, TUFM, TXNIP, TXNL1, U2AF1, UBA1,
UBE2D3, UBE2E1, UBE2L6, UGP2, UQCR10, UQCRC1, UQCRC2, UQCRQ, USO1, USP13, USP16, USP18, USP25, USP47, USP6, VAPA, VCL, VDAC2, WARS1, WSB2, XAF1, XIST, XPO1, XRCC6, YME1L1,
YWHAB, YWHAE, ZNF106

Down-regulated or lower (97):
ACTA1, ALDOA, APOBEC2, ATP2A2, ATP5ME, CFD, CKM, CKMT2, COX5A, COX6A2, COX6B1, COX6C, COX7A1, COX7B, COX7C, COXFA4, CYC1, EEF1B2, EEF1G, ENO3, FHL1, FTH1, GAPDH, GLRX5, HSPB1,
HSPB6, HUWE1, ID1, IDH2, IMPA2, KLHL41, MB, MRPL33, MYBPC1, MYH2, MYH6, MYH7, MYL1, MYL2, MYL6B, MYOT, NDUFA1, NDUFAB1, NDUFB4, NEB, NIPSNAP2, NOP53, PGAM2, PPP1R1A, PYGM,
RPL10A, RPL11, RPL13, RPL13A, RPL14, RPL21, RPL23A, RPL24, RPL27, RPL30, RPL31, RPL32, RPL34, RPL37, RPL37A, RPL38, RPL39, RPL41, RPL7A, RPL9, RPLP1, RPS11, RPS13, RPS14, RPS15,
RPS15A, RPS16, RPS20, RPS23, RPS24, RPS27, RPS29, RPS3A, RTL8C, SLC25A3, SLN, TFRC, TMA7, TNNC1, TNNT1, TOMM7, TPT1, TTN, UBA52, UBB, YBX1, YBX3

Set: juvenile dermatomyositis UMLS CUI-C0263666 human GSE11971 sample 772
Study: GSE11971
